Organism: Homo sapiens
Source: Enrichr library LINCS L1000 Chem Pert Consensus Sigs
Set type: genes differentially expressed after treatment with a drug or compound
Resource: https://maayanlab.cloud/sigcom-lincs/#/Download

Up-regulated or higher (245):
COL1A1, CORO1A, NRIP1, FAM107A, PLD3, TRIM29, MT1G, RFTN1, SORBS3, PTGDS, SUCLA2, CCN1, IL33R, PDZK1, CLDN5, STAB1, MT1H, FABP5, MT1E, DBI, PLA2G2A, NTRK2, KIF20A, RBCK1, RPIA,
LGALS1, NEDD9, MMP10, CNPY3, IFI27, C7, MAGEA1, SRPX2, HOXB7, STMN2, CHST2, KRT17, RTN2, MAGEA3, MTUS1, DLC1, HBB, CIDEA, SPHK1, S100P, IFITM1, BMP2, SDC2, PRUNE2, MGP,
CARTPT, PLP1, MMP2, KRT23, MAP3K11, FAH, NEFH, ALDOA, UFM1, COL6A1, CLU, GABRP, TYROBP, JUND, RELB, DENND3, EIF2S3, LYVE1, MARCKSL1, ITPKB, VSIG4, PNPLA6, REXO2, DHCR24, PUDP,
FEZ1, HCLS1, FSTL1, CAVIN1, HP, S100B, NPY1R, NTS, ACKR1, CXCL14, PDLIM3, CSRP1, PDIA5, BGN, ADAMTS1, MICAL2, IFI6, PLAT, SPARCL1, EDN1, SLC25A32, LMO4, GABRE, HERC5, MYBPC1,
ZBTB16, ECE1, TKT, IFIT1, PYGB, RBP4, BCAP31, IFI44, RRBP1, NOS3, CCL2, MSLN, PLA2G4C, CRK, ZYX, C1QA, HMG20B, IFITM2, RRP8, CCL19, CCN2, CALB1, DHRS2, FABP4, KRT14,
ICAM2, LMO3, MT1X, TNC, FADS3, SLC5A6, FBN2, TES, ASL, EXT1, ATP1A2, ACKR3, ACSL1, ELOVL5, LPL, RHOB, NNMT, PIP5K1C, RND3, CD163, ADAMTS5, WASF3, LRIG1, FSD1, G0S2,
SAMD4A, KRT7, ITGA7, NEFM, SCGN, WSB1, TRIP6, SACS, COL6A2, CDO1, HSPB8, PTX3, ASS1, SCG2, SFRP1, ARHGAP29, CAPN15, EDNRB, ZMYM2, PCDH9, MT1HL1, TAGLN, VWF, CDC42SE1, NDRG4,
DKK1, SOX9, SCARA3, SLC30A1, C1S, APMAP, ADIPOQ, CCL21, THBS1, EOGT, MFHAS1, CHI3L1, TNMD, SPRY2, TIE1, DHDDS, PXDN, NUTF2, PAFAH1B1, AKAP12, CTSD, PRKX, IGFBP4, NFIB, TNFRSF25,
CIDEC, PLIN1, F2R, CXCL6, CLGN, MX1, NES, CHGB, C1R, CDKN2C, GOLT1B, BCAT1, CDC42EP3, APOD, PDLIM4, BST2, TYRP1, CEACAM1, SNAP25, MRPS16, PIP, EIF5A, MCAM, VCL, LRRN3,
RASIP1, GREB1, CXCL8, NCALD, SORBS1, VASP, LEP, TEK, CD93, CD48, STUB1, ADORA1, BCAM, ISG15, EPB41L2, PUF60, NUDT15, AZGP1, NSMF, TIMP2

Down-regulated or lower (248):
ABCG1, ABI1, ACOT13, ACOX2, ADD3, ADGRG6, AHR, AKR1B1, AKR1B10, AKR1C3, ALDH1A1, ALDH5A1, ALOX5, ANXA10, APOB, AQP9, ARHGAP12, ARHGAP32, ASPH, ASPN, BCL11B, BCL2L13, BLNK, BMI1, BTG3,
BTN3A1, BTN3A3, CA2, CAPG, CD99, CDCP1, CDS1, CEACAM6, CEMIP, CERS6, CFAP20, CHN1, CHST15, CIB1, CKB, CLEC11A, CLMN, CNOT4, COCH, COL10A1, COL11A1, COMMD3, COMT, COQ8A, CST6,
CTSK, CUX1, DCN, DCTD, DDIT4, DDX3Y, DEPTOR, DGLUCY, DIAPH2, DIPK1A, DLK1, DMBT1, DMXL2, DNAJA1, DNAJB1, DNAJB9, DNTT, DPYD, DSP, ECPAS, EFHC1, EGR1, EIF1B, EPCAM, EREG,
ETFA, ETV1, EXPH5, EYA1, F12, FABP6, FAM117A, FAM13A, FAM149A, FERMT1, FGG, FNBP1L, FZD7, GALNT12, GALNT3, GAS1, GATA6, GGA2, GNAQ, GNAS, GOLM1, GPRC5A, GRAMD1C, GRB10, GRB14,
GREM1, GUCY1A1, GZMA, HDDC2, HERPUD1, HSPA14, HSPA1A, HSPA2, HSPA6, HSPB1, IER5, IL13RA1, IQCK, IRF1, ITGAE, ITGB1BP1, ITGBL1, ITPR1, JCHAIN, KCNS3, KDM5D, KIF5B, KLF10, KMO, KRCC1,
KYNU, LAMB1, LDAH, LGMN, LIMCH1, LONP2, LRRC15, MAFB, MAPK1, MBP, MDFIC, MEIS2, MET, METTL9, MLF1, MMP13, MNS1, MOCOS, MORC4, MRPL40, MSRB2, MTMR11, MXRA5, MYB, MYCL,
NETO2, NMU, NT5E, NVL, OLFM4, OS9, PAN2, PARD3, PDE10A, PDE9A, PDGFC, PENK, PEX11A, PHKA1, PHYH, PIK3C2B, PLAAT1, PLAAT4, PLPPR1, POLR2I, POU2AF1, PPP1R3C, PPP2R5E, PRAME, PRKCQ,
PSCA, PTER, RAB25, RAC2, RBKS, RBM47, REG1A, REG3A, RIPK4, RMI1, RNF128, RNF130, RNH1, RPP38, RPS26, RPS4Y1, RUFY3, RUVBL1, S100A10, SCN3A, SCNN1A, SEL1L3, SEMA5A, SEPHS1, SERP1,
SHTN1, SLC16A5, SLC1A1, SLC24A3, SLC3A1, SMAGP, SOX11, SPAG16, SPINK1, SRD5A1, STK26, STK39, TCF12, TFPI2, TMC5, TMEM131, TMEM14B, TMEM255A, TMPRSS3, TMT1A, TOX3, TPD52L1, TRAM1, TRAPPC3, TRIM16,
TSC22D3, TSPAN8, TWF1, UBE2E3, UBQLN2, UCHL1, UGDH, UGT8, UQCRC2, VEGFA, VNN1, VPS45, WASHC4, XPOT, YME1L1, ZBTB5, ZC3H12A, ZCCHC14, ZDHHC11, ZNF586, ZNF652, ZSCAN18, ZSCAN31

Set: Hydroxyzine
